Gene set: BRD-K12216461
Species: Homo sapiens
Database: Harmonizome dataset LINCS L1000 CMAP Chemical Perturbation Consensus Signatures
Set type: small molecule perturbation
Association: gene-small molecule associations by differential expression of gene following small molecule perturbation
Measurement: gene expression by L1000 assay

Decreased expression (2):
RPS6, PDZK1
